Set: SKF-83959
Species: Homo sapiens
Database: Enrichr library LINCS L1000 Chem Pert Consensus Sigs
Set type: genes differentially expressed after treatment with a drug or compound
Resource: https://maayanlab.cloud/sigcom-lincs/#/Download

Up-regulated or higher (247):
ABCA8, ABCC3, ACO1, ACOX1, ACSF2, ACSL1, ACTB, ACTG2, ADIPOQ, ADIRF, AK4, AKR1C1, AKR1C2, AKR1C3, ALPP, AMACR, AMIGO2, AMOTL2, ANGPT1, ANXA1, AQP1, ARGLU1, ARHGAP22, ARMCX2, ASPH,
ATP13A3, ATP1A2, ATP2B1, ATRX, B4GALT6, BID, BLNK, C7, CA2, CA4, CAP2, CAV1, CAV2, CCL2, CD9, CDK5R1, CDR2L, CEACAM6, CEACAM7, CES1, CFD, CHEK1, CHI3L1, CLC, CLDN10,
CLIC3, COL6A1, COX7A1, CPD, CRYAB, CSAD, CSRP1, CTNND1, CTSZ, CXCL8, DHRS11, DHRS2, DIP2C, DLG1, DMD, DMTF1, DOK5, DST, DVL3, DYNC1I1, ECHDC2, EDN3, EFEMP1, EFHD1, EIF1AX,
ENGASE, EPB41L4B, EPHA3, EXPH5, F3, FABP4, FAM107A, FGFR3, FHL1, FOXG1, FUBP1, FUT9, G0S2, GABARAPL1, GABRA1, GABRE, GALNT12, GALNT7, GATM, GDPD3, GFAP, GGH, GHR, GNAS, GNE,
GOLGA8A, GOLT1B, GPNMB, GPR37, GPX2, GRAMD2B, GYG2, HAPLN1, HIF1A, HOPX, HP, HSD17B6, HSPB7, HSPB8, ID4, IL1R1, IL32, INSM1, IPO13, ITGB4, JUP, KCNJ16, KCNK1, KDM2A, KDM5C,
KIF14, KIT, KLK11, KLK6, KPNB1, LARP6, LCN2, LDHB, LEPROT, LIMA1, LMO4, LUC7L3, LYPD3, MACF1, MAOA, MBOAT7, MECOM, MED1, MEIS2, MGP, MINK1, MKI67, MKNK1, MPDZ, MT1M,
MTA1, MTF2, MYH11, NAPA, NAV3, NDRG2, NEUROD1, NMRK1, NNT, NPRL2, NUAK1, NYNRIN, OFD1, OLFM4, OSBPL1A, PADI2, PAGE4, PAK1, PAPSS2, PCGF3, PCK1, PCYOX1, PIEZO1, PIGG, PIK3C2B,
PIR, PKD2, PLA2G2A, PLAAT3, PLAUR, PLCXD1, PLIN1, PLLP, PLOD2, PPARG, PSIP1, PSMB3, PTGIS, PTN, RAB5B, RBP4, RFNG, RTN3, RTN4, S100A9, S100P, SCD, SEMA3C, SGK1, SKP2,
SLC12A8, SLC16A5, SLC1A3, SLC24A3, SLC2A10, SLC2A3, SLC35F2, SLC38A2, SLC4A4, SMARCD2, SMC1A, SNCAIP, SNRNP70, SORBS1, SPATA20, SPINK1, SPRY2, ST18, STC1, STUB1, SUCLA2, SUPV3L1, SUV39H1, TARBP1, TF,
TFRC, TGOLN2, TJP2, TMBIM1, TMPRSS4, TNFAIP2, TPM2, TPSAB1, TPSB2, TRAPPC6A, TSPAN6, TUBB6, TWIST1, TWSG1, UBQLN2, UCHL1, UGCG, UGGT2, VLDLR, VPS28, WDR45B, ZNF12

Down-regulated or lower (247):
CLGN DUSP4 TRIM14 SIDT2 MIA EEF1D SERPINA1 DNMT1 PUF60 RIPOR2 CXCL13 ELK3 KHDRBS3 PSMD6 PLAT ABLIM1 EFNA1 TPPP3 XBP1 RRAS2 FGG GIMAP6 CX3CR1 FABP6 APOA1
CCN2 EYA1 AP1S2 DNAJA3 CAST COL18A1 RPL36AL USP6NL NVL AGTR1 EIF3G BAG3 LYZ RNF144A MRPL23 RAB31 GRK5 SAT1 F12 FMO5 MX2 NAP1L4 AZGP1 IRX5 GTPBP8
SCGB2A2 TCF7L2 CNIH1 RASGRP2 SV2C SNX7 CSGALNACT1 SETBP1 CYP4B1 OLFML2B NOTCH2 CEACAM5 PDZK1 YPEL1 ATP6V0D1 PLCB1 DACH1 MS4A6A IL10RA GSPT2 RAB38 EGFL6 UBL3 CCNB1IP1 RAI14
EIF3D PRKCD PRKCZ PLXNC1 CHSY1 REXO2 TNFSF10 DNAJC12 GPI RTRAF POLR2I CD93 LEF1 MAMLD1 CETN3 LAPTM5 AP2A2 SPRR1B C1QA GULP1 CRISPLD2 MMP11 SMCO4 IL6R GZMK
ELOVL5 BMI1 TLR4 HBB ABCG1 CYFIP2 OSBPL8 LUM CORO1A TM7SF2 AKAP12 IRF7 CSTA SLC6A8 FBN2 F2RL1 ALDH1A2 CHST15 DLK1 FGL2 INHBA ALDH1A1 PSAP POLG2 PLAAT1
RET GSTA4 TLE4 CCR2 TLR2 FBP1 HMGB2 STIMATE HIGD2A ZW10 ISG20 LCP2 MLF1 SLC27A2 TRAT1 ABAT CD163 FCER1G FRAT1 GGA1 FKBP1B HEY2 TSPAN13 ARID4B NT5E
RUVBL1 PRR7 FGF9 ODC1 KRT6A RBKS CASP1 PPP2R5C GLRX5 TSPAN7 NHP2 CYB5A GSTA1 CCDC85B FBL OLFML2A UCP2 PIP TFF1 SEMA6A NEFM NOAZFP PSMC3 BCHE KCNN2
GZMA SAMHD1 EAF2 RAP1GAP2 BACH2 COL11A1 SREBF1 CYP2A6 SIRT3 ACAT1 GPR18 NTS SLC39A6 AADAC RUFY3 P2RY14 FCN1 METRN RNF138 RGS10 ALCAM PTCH1 TSPYL5 PELI2 NUP93
TATDN2 NAAA CALCA SPOCK2 CDK1 NETO2 TIMM9 GLB1L2 ME2 GCH1 PON3 CLU TBX2 NKG7 ZHX2 C2 PDE4B IMPDH2 TOMM34 TBPL1 SERPINB9 TAC1 SERPIND1 LAPTM4B SPAG6
KLHDC2 LXN GFRA1 EPCAM HMGB3 CBLB OAT LBH MGAT2 BCL11B SLC67A1 SERPINB2 SMAD3 LTA4H GIMAP4 DFFB NOP53 HEPH ORM1 PDIA5 MFNG TSPAN4
